Organism: Homo sapiens
Source: Harmonizome dataset LINCS L1000 CMAP Chemical Perturbation Consensus Signatures
Set type: small molecule perturbation
Association: gene-small molecule associations by differential expression of gene following small molecule perturbation
Measurement: gene expression by L1000 assay

Increased expression (200):
ARHGAP1 EGFL6 TAP2 H2BC12 SOHLH2 TECPR2 MAN2B2 KIF13B BHLHE41 CSTPP1 MBOAT2 RDH8 P2RY14 ERAP2 NLRX1 SLC39A8 PIGZ CH25H ZNF592 HEY2 PITRM1 GUCY1A2 PLCE1 AIFM1 FOXO1
LRRK1 DPH2 PHLDB1 CELF2 ZCCHC24 ECPAS PIK3CD AFG3L2 PRELP IDO1 ZEB2 ASAH1 CDC16 SEPTIN11 MYOF LY75 C3 TAP1 SLC16A5 VAV3 CHD7 TMEM109 SORD EXOC2 RUNX1T1
KHDRBS1 SLAMF8 APOL1 ADCK2 CCN3 INTS9 ADD1 MEOX1 NSD2 P2RY6 COL14A1 SSH3 RNLS GZMB KCNMB3 COX15 CLDN10 ABCC4 CLDN16 POLA1 ZFYVE26 LARS2 IL22 RPA1 TGM2
SERPINA1 SMARCA4 VWA8 MAP4 CROCC PAAF1 THTPA CNDP2 TBL1X ELF4 PTGER4 KCNA10 SRI DOLK PIGG GZMA SPINT1 VCAN NEO1 RPAP1 ZNF629 CLIC5 CLBA1 ATXN2 MEOX2
GPN2 ARFGAP2 MPPE1 BTN3A2 FAXDC2 STX18 IQCC TRIO HSP90B2P PAOX TFCP2 AGO1 PPT2 SMARCAL1 ARAP2 SIK2 DHRS11 ATIC CDH6 KAT7 ACSL5 PHKB ALDH1A2 MAP3K8 DPAGT1
ENTPD4 HERC2 SELP CORIN CCDC25 FASLG PHTF1 THADA SLAMF1 FBLN1 AHNAK2 PTGIS LAPTM4B APOL2 TRAPPC6A BACH2 SLC24A1 GOLGA3 TP53BP1 PGR PAX8 OLFML2B KCNK15 CAVIN3 ACP2
IRF4 ZDHHC18 BICC1 ENTPD3 ADRA2A SOX17 BIN1 SIK3 PGM1 R3HDM1 MSL3 UBOX5 PTGS1 MYCL KIF2A PRKX LRRC32 OMD LYPD1 SEMA4C SV2C LETM1 USP19 GPR143 MUL1
XRCC1 PDGFRB RFX3 ZNF236 RNF4 HIGD1B SLC12A8 ADRA2C SLC44A4 CEP162 UCP2 PIK3CG SPAG4 FAM193A PLAGL2 CHRDL1 ATM SPG11 MCTP2 RBM17 EXOSC10 CILP NXPE3 CD70 ZC3H4

Decreased expression (189):
PEPD, XPNPEP3, ANG, CA5A, SSX2IP, PTPRK, ATAD5, FGF14, RGS4, CABIN1, TAF7L, PHKA1, SNRPN, CACNA2D1, ZNF669, BCAP29, ASGR2, MAPKAPK5-AS1, OR10C1, TCP10L3, SIKE1, ABCG5, ANXA10, GRIN2C, TFAP2B,
NXPH4, CEBPG, TAF1B, PROX1, AHDC1, AGFG2, CRYGA, BET1L, CAV2, CACNG2, SCN2A, SMG1, GKN1, SNCB, PAX3, FCN2, RPS6KA6, ZNF343, ZNF614, ARNT2, FKBP1A, CRYAA, CENPBD2P, MT3, DNMT3L,
ATP4A, SRGN, GTF2H3, CA5BP1, EPHB4, POLR3F, SPI1, NUP58, CGGBP1, CDON, SLC27A5, RDH16, GRB2, HPR, FAM76A, MTTP, CLDN18, CD44, MUC6, DPEP2, PGK1, TM4SF5, PON1, GNMT, SEC14L4,
UTP6, CD52, HAPLN1, ST8SIA2, PPP2R5B, APOC1, GALNT8, KCNN1, MTMR12, TLX3, PPFIA4, SPHK1, SLC12A5, NUDT15, PIK3C2G, CNNM1, GRK2, KCNE1, CALML5, CCDC68, BAALC, RFNG, PCGF1, MAGOH, MTMR6,
AVPR1A, IRX4, GNG4, KREMEN2, UBQLN4, DCAF16, TGFB1, CETP, ALX4, ARRB2, HPX, MRPL35, TMEM147-AS1, ENG, OPCML, DIO1, DDT, COL19A1, CRCP, CEBPA, DOP1B, GRAMD1B, BFSP2, PCDHGA1, EPCIP,
GPC5, CCNK, C8G, WNT16, SS18L1, CBLIF, CYP2C18, STAG3, CAAP1, TP53AIP1, ADK, SPATA6L, COPE, TSHR, GFRA2, TXNL4B, CYP4F2, CREB3, NKX3-2, FLCN, GLOD4, PIAS2, AGXT, SEC14L2, KLHDC3,
CERT1, GTF2A1, OR3A1, TMEM50B, RORC, TMSB15A, APOC2, BCAS2, EPX, MATCAP2, NDFIP1, CACNB4, MCHR1, KLHDC8A, VNN1, CTAGE11P, CCNC, RAB31, EN1, SIRT4, F12, TAF1, CIAO3, PLEKHO1, TAS2R3,
REG1A, HABP2, PHEX, KCNK2, ANGPT4, ARSJ, KCNIP1, CCK, DRC4, NEK2, SPEG, ACKR5, WLS, ATG12

Gene list: BRD-K40011635
